Gene set: capreomycin_mycobacterium tuberculosis_gpl4519_gds2677
Species: Homo sapiens
Database: Harmonizome dataset GEO Signatures of Differentially Expressed Genes for Small Molecules
Study: GDS2677
Link: http://www.ncbi.nlm.nih.gov/geo/query/acc.cgi?acc=GDS2677
Set type: small molecule perturbation
Association: gene-small molecule associations by differential expression of gene following small molecule perturbation
Measurement: gene expression by microarray

Increased expression (7):
CTSK FAS HSPE1 KLK4 NAGA RHO TPSG1

Decreased expression (8):
- S100A6 (S100 calcium binding protein A6)
- ARAF (A-Raf proto-oncogene, serine/threonine kinase)
- GUK1 (guanylate kinase 1)
- PPIA (peptidylprolyl isomerase A)
- MAS1 (MAS1 proto-oncogene, G protein-coupled receptor)
- ABCD1 (ATP binding cassette subfamily D member 1)
- SSB (small RNA binding exonuclease protection factor La)
- MT-TA (mitochondrially encoded tRNA alanine)
